TM4SF5
Homo sapiens, Harmonizome dataset LINCS L1000 CMAP CRISPR Knockout Consensus Signatures

Link: https://ncbi.nlm.nih.gov/gene/9032
Set type: gene perturbation
Association: gene-gene associations by differential expression of gene A following perturbation of gene B
Measurement: gene expression by L1000 assay

Increased expression (250):
SNCA, CFI, ADD3, ANXA1, FHL1, THBS2, TM9SF3, PROM1, UCHL1, ABCA8, KCNJ16, MGP, XIC, PTGIS, SRPX, VTCN1, GPX4, DKK1, G0S2, MT1E, HOXC6, SORL1, ACAT2, SORBS1, SPARC,
IFIT1, THYN1, GOLGA8A, VCAN, C7, TUBB2B, ALDH1A3, CPVL, RGS4, THBS4, VNN1, SFXN3, GAS1, LSM5, CXCL14, SPOCK1, PNMA2, LGALS3BP, PEG3, OPHN1, GNAS, AREG, ASRGL1, FLRT3, ATP1A2,
ACTA2, PDLIM3, PDGFC, DKK3, DCHS1, LACTB2, PPBP, CDH3, TRPS1, ABAT, SC5D, SULF1, ATG3, EPCAM, SCG5, MAOB, GOLGA8H, CRABP1, CEMIP, CXCL12, ARID4A, MSLN, F2R, MT1F, PLAAT3,
SRPX2, CX3CR1, MRPS16, PLS3, LGALS1, CCNG1, OAT, FEZ1, EIF5A, MT1HL1, SAMD4A, ARHGAP29, PRDX2, MYH10, RGS5, IL13RA2, ZFP36L2, ZCCHC24, EEF1A2, SELL, ELOVL2, CDO1, PLIN1, PLLP, ISG15,
IFI6, SLC4A4, NFIB, BHLHE41, AKAP7, PLEKHB1, NPY, MPDZ, DMAC2L, GABARAPL1, SERPINA5, MYOF, ADGRL2, GSTM3, TRAM1, RNF128, NDFIP1, XPNPEP1, TRIM22, LMCD1, ABCB1, MT1H, CDH2, ASPN, CPT1A,
BGN, CDC14B, ADIPOQ, MOXD1, CYBA, PNMA8A, NPY1R, HTR2B, GRB14, GAS7, RAB29, ACAA1, RPS27L, TMX4, LYPD1, IQGAP2, SLC16A4, CST3, PEX11A, CLEC11A, GRAMD1C, PAM, MMP7, IFI27, DCN,
NRN1, MFAP3L, PLIN2, ARPC3, FILIP1L, CLDN3, SLC6A1, PLN, OPTN, SHTN1, LAMP5, FGF1, SALL1, PCDH9, FMO2, ADGRG6, DNTT, PDIA3, TWIST1, LILRA2, NECTIN3, CD302, ATP5F1E, TFPI2, GPX7,
LYZ, TXNDC9, FRMD4B, GYPC, CILP, MYBL1, COLEC11, HEXB, THBS1, ERGIC2, SYBU, MEN1, FAM169A, MXRA7, MT2A, CEP170, NAT1, SLC1A1, CHN2, TIMM9, MANF, HOXA5, TIMP1, MPPED2, TAC1,
TSNAX, CBX3, VPREB1, AZIN1, NLGN4X, S100B, B4GALT6, NT5C2, APOD, OAZ1, SYT1, HOMER1, IFIT5, DPYSL3, METTL9, ALCAM, STEAP1, PDCD4, AK5, MYO1C, SLC35A5, HSPA12A, PFKFB3, ZMAT3, SELENOW,
CDC20, SELPLG, TMBIM1, CADM1, LTBP2, DYNLL1, FAM111A, SFRP4, TNFRSF10B, CYTL1, EIF3F, C1RL, ESR1, AOX1, SV2A, ICAM2, GLYAT, DCXR, FZD6, CDH10, FBLN5, ECM2, AFM, NR2F2, CCDC90B

Decreased expression (248):
CD40, RPS4Y1, MAGEA3, S100A9, CSTA, AQP3, KDM5D, IDO1, EIF1AY, MMP12, S100A2, USP7, LYPD3, FGFR3, CEACAM6, KRT6A, TFF3, KRT17, KRT13, DDX3Y, DNMT3A, SERPINB3, TMEM158, PLPP3, CXCL9,
IGFBP4, PMP22, ADAMDEC1, SERPINB4, SPINK5, POU2AF1, TGM2, ENPP2, TOX3, CXCL13, CST6, KRT16, SIK1, KRT5, KRT6B, AKR7A2, PIK3CA, COXFA4L2, MLPH, MMP9, RUNX3, PI3, PAX5, DUSP5, S100A7,
BASP1, MAP7, KRT15, FCER2, MS4A1, SELENBP1, COL7A1, UXT, S100P, CPA3, NUPR1, CYP4B1, TPSAB1, HCRT, C1QA, LY6D, HSPA4, PLA2G7, CHST2, S100A8, C1QB, STC1, SRD5A1, CLCA4, FZD5,
EZR, ABCG1, PKP1, H1-2, GJA1, SOX9, CCL4, CRISP3, INHBB, CTNND1, SFN, CELSR1, RNASE1, HSD11B2, DCLK1, P3H2, AIM2, SUPV3L1, GABRE, TP63, CERK, SEMA3F, MICALL1, ITGA6, STAP2,
SLAMF7, RASIP1, MAPK6, HK2, CA12, PPL, SOCS1, KLF4, ODC1, CST7, CHN1, CALML3, LAMP3, CBX1, KYNU, PEA15, CD79A, HP, MEST, NETO2, SPRR1A, SPRR1B, GPNMB, CNN3, POLG2,
BTG3, CDHR1, RHCG, TGFBI, PLCG2, PDE2A, LTF, SDC2, TRIM29, COL1A2, TNFRSF17, DUSP2, PODXL, SNX11, EBI3, TBC1D9, HPCAL1, CLU, LITAF, THBD, MUC5B, SFTPD, CXADR, ACO2, AKAP9,
CD83, OLFML2A, CLCA2, MCM5, JCHAIN, CAMSAP2, AKR1B1, SLPI, NXN, ATP7A, FSCN1, MUC4, EPHB2, RGS13, BIRC3, CHKB, BAG1, MARCKS, SMG7, FCGBP, ARNT2, RGCC, PLVAP, MALL, FABP5,
CCL13, SNCAIP, S100A14, SEMA4A, EPHX2, CRKL, PI4KA, CXCL10, ADARB1, MS4A3, PXN, CAPG, TNC, UBE2Z, SPAG6, KRT81, GTPBP1, TCTA, CCL5, STAM, DSC2, NAXD, XCL1, SCARA3, RND3,
MAN2A1, NDUFA6, NFE2L1, SLC2A1, NOTCH3, DNAJA3, EPHB6, PARD3, SOSTDC1, HIC2, MREG, ANO10, DENND2B, SUCO, CD59, PRPS1, TENT4A, EPHX3, CXCL1, FXYD3, CD8A, PIGR, ATF7IP, SPINT2, FZD10,
TFF1, PAK4, DNASE1L3, BTG1, FABP6, TTLL12, NFE2L3, CEACAM8, CUTA, GPR87, GADD45A, SAE1, CAMP, CD19, C2, FABP4, NUP58, RIPK4, MED22, SERPINB5, USP9Y, RNF19B, CLCA1
